3hr nitrofurantoin
Rattus norvegicus, Enrichr library TG GATES 2020

Set type: genes differentially expressed in rat or human cells and tissues after a compound
Resource: https://toxico.nibiohn.go.jp/english/

Genes (120):
- Shisa3 (shisa family member 3)
- Tiparp (TCDD-inducible poly(ADP-ribose) polymerase)
- Rbp7 (retinol binding protein 7)
- Tcf7l1 (transcription factor 7 like 1)
- Cers6 (ceramide synthase 6)
- Pla2g12a (phospholipase A2, group XIIA)
- Trio (trio Rho guanine nucleotide exchange factor)
- Hmgcr (3-hydroxy-3-methylglutaryl-CoA reductase)
- Tom1l2 (target of myb1 like 2 membrane trafficking protein)
- Pdzrn3 (PDZ domain containing RING finger 3)
- Pclaf (PCNA clamp associated factor)
- Thrsp (thyroid hormone responsive)
- Idi1 (isopentenyl-diphosphate delta isomerase 1)
- Aurkb (aurora kinase B)
- Lpl (lipoprotein lipase)
- Shcbp1 (SHC binding and spindle associated 1)
- Hmmr (hyaluronan-mediated motility receptor)
- Hdhd3 (haloacid dehalogenase-like hydrolase domain containing 3)
- Adamts1 (ADAM metallopeptidase with thrombospondin type 1 motif, 1)
- Cav2 (caveolin 2)
- Ccdc28a (coiled-coil domain containing 28A)
- Elovl6 (ELOVL fatty acid elongase 6)
- Pcsk9 (proprotein convertase subtilisin/kexin type 9)
- Stac3 (SH3 and cysteine rich domain 3)
- Mtap (methylthioadenosine phosphorylase)
- Msmo1 (methylsterol monooxygenase 1)
- Irx1 (iroquois homeobox 1)
- Espl1 (extra spindle pole bodies like 1, separase)
- Alpl (alkaline phosphatase, biomineralization associated)
- Pank3 (pantothenate kinase 3)
- Zfp958l1 (zinc finger protein 958 like 1)
- Plxna2 (plexin A2)
- RPS4L
- Chd1l (chromodomain helicase DNA binding protein 1-like)
- Mgll (monoglyceride lipase)
- Ccna2 (cyclin A2)
- Kif11 (kinesin family member 11)
- Cks2 (CDC28 protein kinase regulatory subunit 2)
- Chordc1 (cysteine and histidine rich domain containing 1)
- Gpd2 (glycerol-3-phosphate dehydrogenase 2)
- Synpo (synaptopodin)
- Aurka (aurora kinase A)
- Cdkl4 (cyclin-dependent kinase-like 4)
- Il33 (interleukin 33)
- Ablim3 (actin binding LIM protein family, member 3)
- Onecut2 (one cut homeobox 2)
- Rab40b (Rab40b, member RAS oncogene family)
- Kcnj15 (potassium inwardly-rectifying channel, subfamily J, member 15)
- Pard3 (par-3 family cell polarity regulator)
- Plk1 (polo-like kinase 1)
- Pim3 (Pim-3 proto-oncogene, serine/threonine kinase)
- Map2k6 (mitogen-activated protein kinase kinase 6)
- Ncaph (non-SMC condensin I complex, subunit H)
- Eri2 (ERI1 exoribonuclease family member 2)
- Sgk1 (serum/glucocorticoid regulated kinase 1)
- Psmc6 (proteasome 26S subunit, ATPase 6)
- Polg2 (DNA polymerase gamma 2, accessory subunit)
- LOC102546432
- Spag5 (sperm associated antigen 5)
- Ska3 (spindle and kinetochore associated complex subunit 3)
- Mcm8 (minichromosome maintenance 8 homologous recombination repair factor)
- Top2a (DNA topoisomerase II alpha)
- Ppm1k (protein phosphatase, Mg2+/Mn2+ dependent, 1K)
- Cdca8 (cell division cycle associated 8)
- Prc1 (protein regulator of cytokinesis 1)
- Tubb6 (tubulin, beta 6 class V)
- Ech1 (enoyl-CoA hydratase 1)
- Tsc22d1 (TSC22 domain family, member 1)
- Mdfic (MyoD family inhibitor domain containing)
- Lbp (lipopolysaccharide binding protein)
- Cdk1 (cyclin-dependent kinase 1)
- Lmo7 (LIM domain 7)
- Fasn (fatty acid synthase)
- Chmp4c (charged multivesicular body protein 4C)
- Ackr4 (atypical chemokine receptor 4)
- Tuba4a (tubulin, alpha 4A)
- Cyp4v3 (cytochrome P450, family 4, subfamily v, polypeptide 3)
- Cdkn2c (cyclin-dependent kinase inhibitor 2C)
- Tram1 (translocation associated membrane protein 1)
- C18h18orf54 (similar to human chromosome 18 open reading frame 54)
- Ect2 (epithelial cell transforming 2)
- Vps37b (VPS37B subunit of ESCRT-I)
- Thoc5 (THO complex subunit 5)
- Srxn1 (sulfiredoxin 1)
- Ptpn21 (protein tyrosine phosphatase, non-receptor type 21)
- Ethe1 (ETHE1, persulfide dioxygenase)
- Racgap1 (Rac GTPase-activating protein 1)
- Phgdh (phosphoglycerate dehydrogenase)
- Slco1a6 (solute carrier organic anion transporter family, member 1a6)
- Bbs2 (Bardet-Biedl syndrome 2)
- Rab30 (RAB30, member RAS oncogene family)
- Otub2 (OTU deubiquitinase, ubiquitin aldehyde binding 2)
- Stxbp6 (syntaxin binding protein 6)
- Ccdc66 (coiled-coil domain containing 66)
- Haus4 (HAUS augmin-like complex, subunit 4)
- Chdh (choline dehydrogenase)
- Cdca3 (cell division cycle associated 3)
- Tk1 (thymidine kinase 1)
- Slc25a10 (solute carrier family 25 member 10)
- Rprm (reprimo, TP53 dependent G2 arrest mediator homolog)
- Tp53inp1 (tumor protein p53 inducible nuclear protein 1)
- Lox (lysyl oxidase)
- Fancb (FA complementation group B)
- Parpbp (PARP1 binding protein)
- Angptl4 (angiopoietin-like 4)
- Nusap1 (nucleolar and spindle associated protein 1)
- Kcnh1 (potassium voltage-gated channel subfamily H member 1)
- Meox2 (mesenchyme homeobox 2)
- Foxm1 (forkhead box M1)
- Hmgcs1 (3-hydroxy-3-methylglutaryl-CoA synthase 1)
- Sbk1 (SH3 domain binding kinase 1)
- Nupr1 (nuclear protein 1, transcriptional regulator)
- Egr1 (early growth response 1)
- Ccnd1 (cyclin D1)
- Kifc1 (kinesin family member C1)
- Zkscan1 (zinc finger with KRAB and SCAN domains 1)
- Hes6 (hes family bHLH transcription factor 6)
- Fbxo21 (F-box protein 21)
- Kalrn (kalirin, RhoGEF kinase)
- Bst2 (bone marrow stromal cell antigen 2)
